CPC003 HA1E 24H-reserpine-10.0
Homo sapiens, Enrichr library LINCS L1000 Chem Pert

Set type: genes differentially expressed after treatment with a drug or compound
Resource: https://clue.io/

Up-regulated or higher (143):
ABCA1, ABHD6, ABI2, ABL1, ACOX1, ADAM20, ADH5, AGA, AIRIM, AKR1B1, AKR1C2, ALDH1L1, ALDH9A1, ALDOA, ALG12, ALMS1, ANAPC5, ANKMY1, AP2B1, APOE, APOOL, ARHGAP28, ARHGDIA, ARIH1, ARMC6,
ASB6, ASF1B, ATF5, ATXN2L, AVIL, B4GALNT1, BCL2L13, BCLAF1, BEX4, BHLHE40, BICD2, CA12, CA4, CACNA1D, CACYBP, CAD, CBFA2T2, CCDC144A, CCL25, CCNI, CCR9, CD58, CDC14A, CDH3, CDK13,
CDK2, CDK4, CEP76, CFAP45, CHI3L1, CHRDL1, CLASP2, CLEC11A, CLEC1B, CLPX, CNOT1, COL1A1, CPSF7, CRBN, CRISP3, CRK, CTF1, DEXI, DGCR8, DLGAP4, DNAJC9, DNASE1L2, DNMT3L, DPT, DTL,
DUSP7, DYRK2, ELP4, EPRS1, ERGIC3, ESR1, FAM149B1, FGFR2, FHL5, FRS2, GALNT3, GART, GGT1, GGTLC1, GMNN, GNB5, GP9, GTF3C2, GTPBP8, HDAC6, HRAS, HSPH1, HUS1, IGFBP1, IGHM,
IGHMBP2, ITFG2, JPT2, KAT7, KAZN, KCND3, KDM4B, KHDRBS3, KRT4, LAMP1, LEPR, LOC644450, LOX, MAPRE3, MSH6, NAXD, NOTCH1, NR0B1, PDE3B, PHKB, PLS1, PMAIP1, PRY, PTK2B, PTPRF,
QPCTL, RPL39L, RUVBL1, SNAP25, STK10, TBC1D1, TIMP3, TM2D3, TMEM50A, TRIM13, TRIM2, UBE2C, VPS35L, ZNF329, ZNF813, ZNF816, ZWINT, ZXDB

Down-regulated or lower (54):
ADA, ADAM3A, AKT1, ANXA11, AP3D1, ARHGAP1, ARID5B, ARL2BP, ASIC2, BABAM2, C11orf71, C2CD2, CATSPERG, CBFA2T2, CCDC25, CCDC59, CCL19, CDH6, CDKN2D, CEP85, CETN2, CHD7, CHD8, CHPF2, CLSTN1,
COX7C, CTBS, CTDP1, CTDSP1, CXCR3, DFFB, DRAM1, DRD3, DUSP26, EIF3M, ELSPBP1, EPS8L2, GCAT, HADHA, IDH3G, KCTD5, LRRC15, MIR9-1HG, NRG1, OXCT1, PSMC4, RGS2, SLC5A6, SPDL1, STAMBP,
TAFAZZIN, TSKU, URI1, XBP1
